Organism: Homo sapiens
Source: Enrichr library L1000 Kinase and GPCR Perturbations
Set type: genes differentially expressed after knockdown, knockout, mutation or overexpression of the named gene
Resource: https://clue.io/

Up-regulated or higher (300):
ZNF550, SHQ1, LOC100294145, MTNR1B, H2BC11, ERC2-IT1, ETV2, RRP7A, SPATA31C2, TSGA10, PPIAL4A, HOXD12, ELAC1, ZNF45, YIPF4, ZNF771, RPS10, TAX1BP1, ACR, IKZF1, STAM2, VRK3, IL19, MBD1, RHPN1-AS1,
GRIN2D, PIWIL1, KNL1, NOL12, TTLL5, DNAAF11, ESRRB, EIF2S1, ARL4D, UBE2B, DNAJC16, RPS4X, SPEF1, ADPGK, VENTX, GNL3LP1, BEST1, LOC257152, PBRM1, ADGB, CHRNA6, H4C4, HERC4, DTNB, TTC4,
HEXA-AS1, ANGPT4, BFSP1, RWDD3, RRS1, RLBP1, TRAV8-3, KCNC2, GPX5, PRKN, CDADC1, NIN, MKRN3, COLQ, BRSK2, CHMP6, CFL1, RDH8, LBX1, POFUT2, RANBP10, UCP3, PIK3R4, SRSF11, MMP26,
LOC100131532, ZNHIT2, NOP14-AS1, CNOT4, ZKSCAN5, TRPC3, ZNF79, ZSCAN32, KCNJ14, B3GALT5, LARP4B, RPL7A, DR1, KIF17, TBR1, DNAJA3, SUPT7L, TSC1, CMKLR2, BTBD7, ICMT, KIAA0087, ATXN3L, ZNF473, DCAF13,
ARMC9, ZCCHC10, SRP19, CAPN10, HOXB8, MRPL18, PIN1P1, FSTL4, SYF2, DHX58, ABL2, CATSPERG, TAS2R7, NDUFA2, ZNF136, ASIC3, SLC25A14, VPS53, UBA2, EXTL1, POU3F4, ITPKC, PMS1, CEP250, RBBP6,
CCDC40, MAPRE3, PRPS1L1, IKZF4, LLPH, RPS24, KDM4A, RPL30, ZNF324, ACTR8, RPS15A, BRD8, VWA7, DCAKD, DYNC2LI1, KDM4D, H3-4, HOXD9, RORB, CRY2, NUP50, MYNN, NRG2, RGR, IFT20,
PRKCH, IFNA6, RPL41, RBMY2FP, ADAMTS8, LRRC23, CCDC87, RARS2, CABP5, TCHH, COPS8, SMAD9, ATG4B, PHKG1, RXFP3, FOXD3, SCNN1G, HOXD10, SPATA1, USP1, GFOD3P, INCENP, ZXDB, DCAF4, OR2H1,
HSPBP1, CCDC57, CAMK2B, SH3TC2, HLA-DRB4, RPS23, XCR1, RFXAP, SLC2A4, CYP2F1, CFAP74, TRMT1L, TPT1, DDO, GAD1, NPAS3, PRMT8, FRS3, CFAP410, EXOC7, TIGD6, SYNRG, MBL1P, MTHFSD, C2CD3,
ETV6, LPAL2, RB1CC1, MUSK, HERC3, PRDM16, ZNF140, CDK13, PARP11, LOC100129648, DLGAP1, PART1, ZFP2, NT5M, OR7A10, NKAPD1, FAM182B, GRK4, ROS1, CDK19, ZNF235, EEF1A1, CDX4, SEMA3D, DCLRE1A,
TTTY2, ABCC5, ADAM3A, MSX2, CPLANE2, HYDIN, ELP6, HTR7P1, FOS, UBC, SUPT20H, SOX1, ACYP2, ZNF337, CEP104, ZNF614, VPS13B, TEX41, CRYBA1, TBX2, HUS1, CEP162, ADRB1, ANKRD26, JAK3,
FAM76A, SACK1E, CIAO1, KLHL28, SFSWAP, PRDM9, ATP12A, FNDC11, SETD4, TNPO2, LENEP, RPL27, FGF20, ZNF460, PDE6A, SCTR, RPL32, TMEM238L, IRS4, NEURL1, MTERF4, ABCD2, RPL23A, RNF2, RTCA,
RPS18, POP1, MOS, ATP2B3, CDC14A, PRKCQ, ULK4, DAB1, NFKBIB, PPIA, LINC03124, NRP2, FAM120C, ZCCHC4, DNAJC11, RPL7, KCNJ10, KRT8P12, DNAAF8, FOXL1, MFAP3, H1-6, LRRC75B, CUL3, PIKFYVE

Down-regulated or lower (300):
ACAA2, ACADVL, ACKR5, ACO1, ACSBG2, ADAP1, ADGRG3, AMN, APEH, ARAP1, ARHGAP1, ARHGEF5, ARID3A, ARMCX4, ASIC4, ASL, ASS1, ATP5F1D, ATP6V0A1, ATXN2L, B3GALT1, BCL9, C13ORF41, C14orf93, C5AR2,
CARD10, CBL, CCDC85B, CCNK, CCRL2, CD82, CDC42BPA, CHD4, CHML, CIB2, CLCN1, CLDN16, CNPY4, CNR2, COL4A3, COL8A1, COPE, CORO2A, CPNE7, CSF2, CST8, DDX28, DESI1, DHODH, DHRS7,
DLGAP2, DOCK5, DOK3, DRICH1, DUX1, EDA, EFCAB6, ELOVL6, EML3, ENTREP3, EPHA1, EPRS1, ERC1, ETFB, FCAR, FGF23, FOXN2, FOXRED2, GAS8-AS1, GBF1, GCKR, GFER, GFM1, GFOD1, GJA8,
GLS2, GMIP, GNAO1, GNPTAB, GOLGA2, GPR137, GRIA3, GRIK4, GRIK5, GRM5, GRM6, GTF2A1, GTF2E2, GTPBP1, HAAO, HAX1, HCFC1, HDAC6, HFE, HGC6.3, HGFAC, HMCES, HNF4A, HOXC11, HPSE2,
HRH2, HS3ST3B1, HTR1D, IFNA2, IFT54, IGKV1D-8, IKBKE, IKZF2, IL17RC, INE1, INKA2, INPP5B, INTS7, IQSEC3, IVD, JPH2, KCNA3, KCNA4, KCNQ3, KIAA0319, KIAA1654, KRT23, KRT3, KRT38, KSR1,
LAMA1, LATS1, LCAT, LILRA6, LIM2, LINC00474, LINC01565, LINC02249, LOC100130331, LOC100507009, LOC100508797, LOC441601, LRRC37A4P, LSS, MAGEL2, MAML3, MAP4, MAP4K2, MAPK3, MASP1, MASP2, MC5R, MIER2, MLLT10, MMS19,
MRTFA, MUC3B, MVK, MYCNOS, N4BP3, NAGLU, NCLN, NCOR2, NDST1, NDUFS7, NENF, NOS1, NPRL3, NR6A1, NRXN2, NTRK3, NUP133, OCLM, OCRL, ODAD2, ONECUT2, OR1A1, OR1D2, OR1F1, OR2F1,
OR52A1, OR7A17, OR7C2, OSBPL10, P2RY6, PACC1, PACS1, PADI4, PAX9, PCSK6, PHF2, PIK3R5, PKD2L1, PLCB2, PLEKHA2, PLIN2, PLPBP, PMVK, POU2F2, PRAMEF10, PRAMEF11, PRDM5, PRDM8, PRELID3A, PRKAB2,
PRX, PSMD5, PTAFR, PTPN6, PTPRJ, PYHIN1, QSER1, RAB3D, RASSF8, RBM17, RFC1, RGS6, RGSL1, RHEB, RHO, RMND5B, RNASEL, RNF185, RNF216, RNF5, RPL21, RRP15, SARDH, SCAND2P, SCGB1D2,
SCN4A, SCUBE3, SEMA4F, SERPINB10, SFRP5, SGCD, SIPA1, SIRPB1, SLC12A9, SLC19A4P, SLC25A23, SLC25A30, SLC4A2, SLC5A4, SLC5A7, SLC68A1, SLC7A2, SLITRK2, SLITRK5, SMO, SNRPD3, SNTG2, SNX4, SOAT2, SOX15,
SPIN2A, SPINT3, SPON2, SPOUT1, SREBF2, SSX7, ST3GAL2, ST8SIA3, STAG3L4, STEEP1, STRN, SYT12, TCL6, TEX13A, TGFB1, TKFC, TLR6, TLX1, TNK2, TP53I11, TRAPPC9, TRGV5, TRIM15, TRPV5, TSPAN32,
TSR3, TTC38, TUBB7P, TUBGCP2, TWF2, TXNRD3, UNC13A, UNC45A, USP32, USP5, UTP25, VASP, VIPR2, VPS26C, VPS33A, WDR76, XYLB, YBX2, ZBTB14, ZFR, ZKSCAN8, ZNF205, ZNF609, ZNRF4, ZSCAN2

Gene list: MAPK3 knockdown 96h HEPG2
